LJP005 A549 24H-XMD16-144-0.12
Homo sapiens, Enrichr library LINCS L1000 Chem Pert

Set type: genes differentially expressed after treatment with a drug or compound
Resource: https://clue.io/

Up-regulated or higher (39):
- BAX (BCL2 associated X, apoptosis regulator)
- CA12 (carbonic anhydrase 12)
- CA2 (carbonic anhydrase 2)
- CDKN1A (cyclin dependent kinase inhibitor 1A)
- COCH (cochlin)
- COL4A5 (collagen type IV alpha 5 chain)
- DKK3 (dickkopf Wnt signaling pathway inhibitor 3)
- DSC2 (desmocollin 2)
- ECHDC2 (enoyl-CoA hydratase domain containing 2)
- EFEMP2 (EGF-like fibulin extracellular matrix protein 2)
- FAS (Fas cell surface death receptor)
- GADD45A (growth arrest and DNA damage inducible alpha)
- GJA1 (gap junction protein alpha 1)
- H2AC6 (H2A clustered histone 6)
- H2BC5 (H2B clustered histone 5)
- HPGD (15-hydroxyprostaglandin dehydrogenase)
- HSPB8 (heat shock protein family B (small) member 8)
- ITGAV (integrin subunit alpha V)
- KCNMA1 (potassium calcium-activated channel subfamily M alpha 1)
- KRT15 (keratin 15)
- LDOC1 (LDOC1 regulator of NFKB signaling)
- LMO3 (LIM domain only 3)
- MAF (MAF bZIP transcription factor)
- MAOA (monoamine oxidase A)
- MYO6 (myosin VI)
- NETO2 (neuropilin and tolloid like 2)
- P3H2 (prolyl 3-hydroxylase 2)
- PDCD4 (programmed cell death 4)
- PDZK1IP1 (PDZK1 interacting protein 1)
- PERP (p53 apoptosis effector related to PMP22)
- PLTP (phospholipid transfer protein)
- PON2 (paraoxonase 2)
- PRUNE2 (prune homolog 2 with BCH domain)
- ROBO1 (roundabout guidance receptor 1)
- SESN1 (sestrin 1)
- SIRT3 (sirtuin 3)
- SLC67A1 (solute carrier family 67 member 1)
- TFPI (tissue factor pathway inhibitor)
- TIAM1 (TIAM Rac1 associated GEF 1)

Down-regulated or lower (46):
MCM4, CHEK1, PDE4B, SERPINB9, PBK, ST3GAL6, DKK1, OAT, HPRT1, CDC6, GPC3, FBXO21, ADGRG2, LIMS1, DCK, CD55, OIP5, CDKN2C, DHFR, HOXB6, CDC45, RMI1, SLC7A1, TIPIN, SLCO1B3,
TRIB2, RHOBTB3, SCGB1D2, ACD, KLK11, GAS1, SKP2, SLC29A1, NR2F2, SERPINA5, CBR3, SPC25, CDC25A, RAD51AP1, MAD2L1, NR2F1, DTL, MCM5, FEN1, TAGLN, MCM10
